# ioversol

Organism: Homo sapiens
Source: DSigDB
Evidence: expression signature from Connectivity Map microarrays

Down in HL60 cells (1):
NCKAP1L

Up in PC3 cells (1):
- PPP3R1 (protein phosphatase 3 regulatory subunit B, alpha)
